# estradiol_human_endometrial cancer cells_GSE56946_ligand:222

Organism: Homo sapiens
Source: Enrichr library Ligand Perturbations from GEO
Set type: genes differentially expressed after treatment with a ligand
Resource: http://www.ncbi.nlm.nih.gov/geo/

Up-regulated or higher (331):
EIF3H, GAPDH, APRT, SHMT2, B4GALT1, RASL11A, MAGEA12, AHCY, RAN, SEM1, NUTF2, RPL4, PPIA, NARF, TUBB2A, RPL15, SSRP1, SNRPD2, NHERF1, CCT4, P4HB, LOC100130331, ATP5F1B, MRPL24, RACK1,
TIMM13, ERH, IFI30, PABPC1, EDF1, MARCKSL1, IMPDH2, DAP3, DOK7, TMED9, NELFE, PTTG2, PWP1, EEF1D, PHB2, PRELID1, CLIC1, NONO, PRR13, PTTG1, POLD2, VDAC3, UQCRC1, CKB, SLC25A39,
RPS24, ESYT1, BTBD6, EIF1, NUCLEOLIN, RPS13, UQCRFS1, CKS2, SLC25A3, ACTB, MAP2K2, EIF4G2, POTEE, FTL, SRP14, MFN2, PPP1CA, MCM3, SF3B5, CCT5, NDUFV2, RPSAP52, NUDC, NCOR2, YBX1,
MCM2, BTF3P11, GPC1, GAS6, MLF2, EMC10, LOC644936, CHCHD10, C1QBP, SNORA7A, EEF1A1, GAR1, TBCA, NPM1, ATP5PF, DDOST, BEST1, HSPE1, TOMM22, JPT1, SND1, KHSRP, RPL26, NDUFB10, PSMA7,
SF3B2, EIF3A, LDHB, SRSF9, NCAPG, RGS10, LTAP1, ATP1A1, CILP, TOMM5, HYPK, CABLES1, RPL24, CDC20, TCP1, OSTF1, HSP90AB1, TIMM17A, NACA2, PCBP1, SLC25A5, PGD, NHP2, SF3B6, CAPNS1,
JTB, RPL8, BEX3, RPL5, CYC1, EIF4G1, H2AZ1, SOD1, TUBB, RPL11, KRT19, MICOS10, RPS18, TXN, ILF2, RPS27A, SUB1, RPS6, INAFM1, POMP, DDX23, PRDX1, FHL2, PSMA5, RPL19P12,
TUBB6, VDAC1, COX5B, SAP18, DLGAP3, RPS15A, CERS2, UQCRH, DNASE1L1, DNM1P35, PGK1, NDUFA8, SSU72, ADGRG1, ACO2, ALYREF, RPL14, TBCB, RPL19, RUVBL2, EIF3K, NCAPD2, SARNP, EEF1B2, ATP5PD,
GTF3A, MED4, TUBB3, AHSA1, ATP5MC3, NME1, GNAS, NDUFS5, RPL31, RPL22L1, RPL27, XRCC6, ARPC1A, TUBA4A, SNRNP70, STUB1, POP4, COPS6, LSM4, NDUFS3, PTGIR, CCT3, CKS1B, RPL35A, RANBP1,
ATP5IF1, PSMA3, TUBA1A, DNAJA1, RPS4X, NAXE, HINT1, QSOX1, FDFT1, RPS5, PHGDH, NDUFAB1, PSMB5, PSMC3, AURKAIP1, RPL6, RPL21, EIF4A1, PSMA6, LDHA, RPL23, NME2, TUBA3D, RPL36AL, BOLA2B,
SMOC2, RPS29, CBX3, BAG1, HSPD1, PSMA2, CLDN7, RPL38, CITED4, RPL18, RPS19, TMSB4X, MAGEA6, CCT7, UBB, RPLP1, KRT8, EIF3C, RPS3A, BIRC5, TPI1P2, RPL17, SRI, RPL35, ATP5F1A,
HMGB2, MRFAP1L1, CDC42EP5, PARK7, H3-3A, NDUFA11, BTF3, RPL10L, FBL, TKT, RBX1, HES7, SSR2, UBE2MP1, ELOC, PSMD2, CDK2AP1, TPI1, PRDX4, RPS16, SQSTM1, PRMT5, RPL10, PSME1, HSPA8,
HSP90AA1, NOP16, SNHG5, NOP58, RPS7, LAPTM4B, RPS23, MRFAP1, RPLP0, MACROH2A1, DYNC1H1, LMAN2, TPT1, COPRS, H2AZ2, PDIA6, MYL6, RPL41, HNRNPL, HDGF, ALDH18A1, DHRS3, HSBP1, AP2M1, PPM1G,
SLC7A5, TMEM184B, PFN1, KAT2A, RPS6P6, POTEF, RPS25, IER5L, PSME2, SUGT1, ENO1, EEF2, RPL7A, FLII, EIF4A3, GTF3C6, MCM7, MRPL18, TUBA1C, RPSA, PSMB3, CCT2, THOC3, PSMB1, SLC25A6,
ACADVL, MRPS6, MAGEA2B, EEF1G, RPLP2, ACTG1

Down-regulated or lower (269):
ACAT2 ADAMTS7 ADM ADRA2C AGAP3 AMOTL2 ANAPC11 ANAPC16 ANKK1 ANXA1 ANXA2 ARF4 ARHGAP33 ARL6IP4 ATP5MC2 ATP5ME ATP5MG ATP6V0C BCAM BHLHE23 BMP8B BRI3 C12orf57 C19orf73 CACNA1E
CACNA1I CASKIN1 CBS CBX7 CD4 CDH1 CEBPA CHCHD2 CLPP CMIP COA4 COTL1 COX14 COX17 COX6A1 COX6A2 COX8A CRHR2 CRLF1 CSAG4 CUTA CYB5R3 CYP51A1-AS1 DDAH2 DHCR7
DUSP23 EBP ECI1 ELFN1 EMP1 EN2 EPOP EXOC3L2 FADS2 FAM131C FASTK FBRSL1 FCRLB FDPS FDX2 FDXR FHIT FKBP2 FLJ22184 FSTL1 FUT6 GALR3 GAPDHP62 GDF15 GFI1B
GLI4 GNG11 GPI GPR150 GPR153 GPX1 GRIN2D GRN GSTM3 GUK1 GUSB H2AX H3C6 H4C13 H4C2 H4C3 HCN2 HCN4 HEXIM2 HLA-F-AS1 HLA-G HNRNPM HOXA3 HS2ST1 HSD17B2
ID1 IER2 IFI27L2 IFITM1 IFITM2 IFITM3 IFITM5 IGFBP2 ILDR1 JDP2 JMJD7 KIAA2012 KLK3 KRT18 LAMB2 LAMP1 LAPTM4A LCE1C LCE1D LCE5A LGALS1 LINC00304 LINC01278 LINC02076 LOC440461
LSM7 MANF MARS1 MDK MEX3D MGC10814 MIF MIF-AS1 MRPL41 MRPS12 MRPS24 MT1A MT2A MVD MYL12B MYPOP MZT2B NAA38 NAPRT NCSTN NDUFA13 NDUFA3 NDUFA7 NDUFB9 NDUFC1
NDUFS7 NDUFS8 NFE2L1 NIBAN2 NME3 NPAS3 NPC2 NPM3 OAZ1 OCIAD2 OGFR OST4 PALM2AKAP2 PARD6G PARP10 PAX8 PFN1P2 PGAM1P5 PHLDA2 PHOX2A PKN2 PKP3 PLAAT3 PLK2 PLSCR3
PODXL POLR2L POP7 PPDPF PPIAP30 PPP1R35 PRAG1 PRDX5 PRNP PRR5 PXN RAB34 RCOR2 RHOA RNASEH2C RNH1 ROMO1 RPA3 RPL13AP3 RPL23A RPL23AP7 RPL27A RPL36 RPL36A RPL37A
RPL39 RPL9 RPLP0P2 RPS10P7 RPS11 RPS15 RPS17 RPS2 RPS21 RPS27 RPS28 RPS3 RPS8 RTN3 RTRAF S100A10 S100A13 S100A6 SAT2 SDF2L1 SEC13 SELENOH SERF2 SF3A2 SHISA4
SLC2A14 SLC39A13 SLC48A1 SMARCC2 SMR3B SNORA78 SOX3 SPATA2L SPINT2 SPSB4 SYCE1L SYNGR2 TADA3 TAF6 TK1 TM7SF2 TMEM106C TMEM121 TMEM125 TMEM141 TMEM175 TMEM205 TMEM208 TMEM258 TNFAIP2
TPD52L1 TPSG1 TRMT5 TSPAN1 TSPAN10 TUBA1B TXNDC17 UBC UCN2 UQCC3 UQCR10 UQCRQ UTS2R VAMP8 YIF1A YJU2B ZNF579 ZNHIT1 ZSCAN10

Study: GSE56946
